Set: LJP006 A375 24H-PD-0325901-0.12
Species: Homo sapiens
Database: Enrichr library LINCS L1000 Chem Pert
Set type: genes differentially expressed after treatment with a drug or compound
Resource: https://clue.io/

Up-regulated or higher (210):
ABAT, ACKR3, ACTG2, AHNAK, AHNAK2, ALDH1A1, ALDH2, ALDH3A2, ALDH6A1, ANXA4, ANXA9, AOPEP, APOD, ARL6IP5, ATF3, ATP1B1, AUH, BBS1, BDH2, BEX1, BST2, BTBD3, BTG1, BTG2, C14orf132,
C1R, C1RL, C1S, C3, CAPN1, CAPN3, CBLB, CCN3, CD14, CDKN1A, CDKN1B, CDKN1C, CFB, CFD, CLCN3, CLU, COL18A1, COL21A1, COXFA4L2, CP, CRIP1, CRYAB, CTSA, CYFIP2, CYP4B1,
DDR1, DHRS1, DHX40, DNAJB2, DNAJC4, EFHC1, EFNA1, EPHA3, EPHX1, ERBB2, F13A1, FAXDC2, FDXR, FEZ1, FGFR3, FKBP1B, FOLR1, FOSB, FOXO4, GOLGA8H, GPM6B, GSN, GSTA1, GSTA4, GSTT1,
GULP1, H2AC6, H2BC5, HCFC1R1, HLA-DMA, HMG20B, HMGCL, HMGN3, HOOK2, IDH1, IDUA, IFITM1, IFITM2, IGFBP5, IRF9, JUN, KAZN, KIFAP3, KLHL24, KRT14, KRT15, LAMB2, LIMK2, LMBRD1, LRRC8D,
LTBP3, MAF, MAGED1, MAGED2, MATN2, MEF2C, MEIS1, METRN, MGP, MINDY1, MS4A6A, MTSS1, MUC1, MVP, MYLK, NCAM1, NCK2, NDRG1, NEAT1, NEU1, NFIL3, NFKBIA, NME5, NOL3, NRCAM,
NUPR1, OBSL1, ORAI3, OSBPL9, PBX1, PBXIP1, PDCD4, PDGFD, PELI2, PFN2, PIK3C2B, PIK3R1, PIR, PLEKHB1, PLPP1, PNRC1, POLD4, PPIC, PRSS23, PRUNE2, PYCARD, PYGL, RABAC1, RBKS, RBP1,
RETREG1, RSRP1, SCGB1D2, SCPEP1, SCRG1, SELENBP1, SELENOP, SEMA3B, SERINC5, SERPINA3, SERPINA5, SERPINB3, SERPINB4, SERPINF1, SH3YL1, SIDT2, SKAP2, SLC35E2B, SLC67A1, SLC6A8, SLPI, SMARCD3, SOD2, SOX2, SOX4,
SPAG4, SPATA20, SPG11, ST6GALNAC2, STON1, SULT1A1, SULT1A2, SYNE2, SYT11, TAGLN, TGFBR3, TM7SF2, TMEM59, TMT1A, TNFSF10, TNS3, TP53TG1, TP63, TPP1, TPPP3, TRIM2, TRIM22, TRIM29, TSPAN31, TSPYL4,
TTC39A, TUBB2B, TXNIP, VAMP1, VAT1, VAV3, VCAM1, VPS13B, VTCN1, YPEL5

Down-regulated or lower (185):
AMD1, ANO1, ANP32E, ASF1B, ASPH, ATAD2, AURKA, AURKB, BCAR3, BIRC5, BOP1, BRCA1, BUB1B, CA2, CCNA2, CCND1, CCNE2, CCNF, CCT5, CDC25A, CDC25B, CDC45, CDC6, CDCA4, CDK1,
CEMIP2, CENPA, CENPU, CEP55, CKS1B, COL4A1, COL4A2, CXCL1, DBF4, DDX21, DKK1, DNA2, DSCC1, DTL, DUSP2, DUSP4, DUSP5, DUSP6, ECT2, EFHD2, EIF1AX, EIF4E, EIF4EBP1, EIF5A, EMX2,
ENC1, EPHA2, ETV1, ETV4, ETV5, EXO1, FABP5, FASN, FEN1, FN1, FOSL1, FOXM1, GAL, GDF15, GINS1, GINS2, GINS3, GNG11, GPRC5A, GTPBP4, GTSE1, H2AZ1, HBD, HES1, HJURP,
HMGA1, HMGA2, HNRNPAB, HOPX, HSP90AA1, HSPA8, IER3, IGFBP3, IGHM, INHBA, ITGB1BP1, ITGB5, KIF11, KIF14, KIF18B, KIF23, KRT18, LIG1, LMNB2, LPL, MAD2L1, MAFF, MAP2K3, MCM10, MCM2,
MCM3, MCM4, MCM7, MGLL, MICAL2, MKI67, MMP1, MMP12, MRTO4, MSH2, MTHFD2, MYBL1, MYBL2, MYO10, NCAPG, NEIL3, NET1, NETO2, NOP16, NOP56, NRGN, NT5E, ODC1, ORC1, PARP2,
PBK, PCLAF, PDLIM5, PDSS1, PHLDA1, PHLDA2, PLAUR, PMAIP1, PNP, POLE2, POLR1G, POLR3K, PPARG, PPAT, RACGAP1, RAD51, RAD51AP1, RCC1, RFC2, RFC3, RRM2, RRS1, S100A9, SEH1L, SEPTIN11,
SHCBP1, SLC20A1, SLC43A3, SLCO4A1, SMAGP, SPC25, SPRED2, SPRY2, SPRY4, SPTAN1, SRGN, SRM, SRSF7, STX1A, SUV39H1, SYNCRIP, TCL1A, TFPI2, TIPIN, TLR4, TM4SF1, TMEM158, TMPO, TPM4, TPX2,
TRIP13, TSPAN5, TSR1, UBE2C, UCK2, UPP1, WDHD1, YKT6, YRDC, ZWINT
